Set: Torsemide-3 mg/kg in Corn Oil-Rat-Liver-3d
Species: Rattus norvegicus
Database: Enrichr library DrugMatrix
Set type: genes differentially expressed in rat or human cells and tissues after a compound
Resource: https://ntp.niehs.nih.gov/drugmatrix/

Up-regulated or higher (314):
A2m, Aadac, Aadat, Abcb11, Acaa2, Acadl, Acadm, Acadvl, Acat1, Acox1, Acp2, Acp3, Acsl3, Adhfe1, Adi1, Adora1, Adra2b, Adss2, Auh, Aifm1, Akr1a1, Akr1c3, Akr1d1, Akr7a3, Aldh3a2,
Aldh6a1, Apoa1, Atp5f1a, Atp5f1c, Atp5mc1, Atp5pb, Atp6v1c1, Baat, Bcas2, Bckdhb, Bkgd, Bola1, Bsg, C13h1orf115, C17h6orf62-ps1, C4bpa, Calm3, Canx, Cbs, Ccdc126, Ccs, Cd14, Cd302, Cdh17, Cdo1,
Cela1, Ces1c, Ces1e, Chmp5, Chordc1, Chpt1, Churc1, Cldn3, Cltc, Cmbl, Cmpk1, Copb2, Cops9, Cpq, Cpt1a, Creld2, Crym, Csad, Csrp1, Cstb, Cth, Ctsc, Cxcl9, Cyb5a, Cycs,
Cyp1a2, Cyp2a2, Cyp2c11, Cyp2c22, Cyp3a18, Cyp3a23-3a1, Cyp4f6, Dcxr, Ddc, Ddx1, Ddx27, Decr1, Dhtkd1, Diaph1, Dio1, Dnaja2, Dnajc12, Uox, Dnmt1, Echs1, Enpp2, Ephx1, Erp29, Etf1, F10,
Fabp1, Fabp7, Fahd2a, Fasn, Fbxo9, Fbxw5, Fgb, Fkbp11, Fmo1, Gamt, Gars1, Gc, Gclc, Gclm, Gdi2, Gk, Glyatl2, Gnmt, Got2, Grpel1, Gsr, Gsta2, Gstm1, Gstt3, Gys2,
Haao, Hacl1, Hadh, Hadhb, Hao2, Havcr1, Hikeshi, Hmg20b, Hmgb1, Hoga1, Hprt1, Hsd17b10, Hsd17b12, HSD3B, Hsd3b7, Hypk, Icam1, Insig2, Isca2, Itih3, Itih4, Kdelr2, Khk, Pnp, Kynu,
Lamtor2, Lamtor4, Lcat, Ldha, Ldhal1, Lgals8, LOC302085, Lrp1, Lrpprc, Lypla1, Mal2, Map2k5, Mbl1, Mdh2, Mgst1, Micos10, Mif, Mlycd, Mogs, Mpc1, Mpst, Mrpl15, Mrpl17, Mrpl41, Mrps11,
Mrps16, Mrps25, Mrps33, Mtx2, Nae1, Ndfip1, Ndufa10l1, Ndufa5, Ndufaf8, Ndufb5, Ndufs2, Ndufv2, Nedd8, Ninj1, Nipsnap1, Nme2, Nnt, Notch2, Nr1h3, Nr2f6, Nrep, Orm1, Osbpl9, P4hb, Pah,
Pcbp1, Pck1, Pdia3, Pdia4, Pemt, Pfkfb1, Pgk1, Pgrmc1, Plg, Pmpca, Pmvk, Pc, Pold4, Prdx1, Prkd3, Proc, Prph, Psma1, Psma2, Psmb7, Psmc1, Psme2, Pyroxd2, Rab29, Ran,
Rbis, Rbm8a, Rbp1, Rdh10, Rdh16, Rexo4, Rida, Rpl23, Rpl39, Rpl6, Rps10, Rps11, Rps20, Rps8, Rpsa, Scp2, Sdf2l1, Sdhb, Sec11c, Selenof, Selenop, Serp1, Serpina3m, Serpina3n, Serpind1,
Shmt2, Slc10a1, Slc16a1, Slc22a1, Slc25a20, Slc25a33, Slc37a4, Slc66a2, Smim14, Sod2, Spp2, Srsf11, Srsf5, Ssr2, Ssr3, Stard7, Stau1, Suclg1, Sult1a1, Sult1e1, Tacr1, Taf6l, Tbca, Tfrc, Timm13,
Timm21, Timm23, Tm9sf1, Tmbim6, Tmed2, Tmem14c, Tmem150a, Tmem176a, Tmem205, Tmem256, Tmem97, Tmt1a, Tmub1, Tpt1, Tram1, Trir, Tsku, Tspan31, Tst, Ttn, Tuba1b, Tubb4b, Txndc15, Txnip, Ubl4a,
Ubqln1, Ugdh, Ugp2, Ugt2b15, Upb1, Uqcrh, Use1, Usp14, Vps29, Vrk3, Vtn, Xpo1, Yipf1, Ywhah

Down-regulated or lower (286):
Unc5a, Sgta, Apoa5, Unc93b1, Inhbe, Galnt2, Rtcb, Urah, Klf9, Glod5, Dpys, Rnaset2, Gadd45a, Apoa2, Rack1, Sars1, Sft2d2, Cavin3, Ndufb8, Comt, Mrps35, Thnsl2, Nr1h4, Cul3, RGD1565157,
Prlr, Popdc2, Zbtb7a, Slc25a45, Atp5mc2, Capn15, Immt, Cpd, Cd63, Cxcl1, Phb2, Tmed7, Mtdh, Gda, Copz1, Fbp1, Abi1, Ehhadh, Ndufb11, Pgap2, Usp3, Hsd17b2, Alcam, Tmem11, Tcp1,
Psmg1, Avpr1a, Hspa5, Cops4, Zfp36l1, Dgat2, Osgin1, Mmp2, Mag, Apoe, Ddhd1, Zfp513, Zfhx4, Rdh7, Vegfa, Pgam1, Slc25a30, Acss2, Hal, Rpl12, Nme3, Plin3, RGD1564906, Hrg, Sert1,
Cyp2c6, Ets2, Lmbrd1, Sult2a1, Helz2, Anp32a, Hmga2, Shfl, Cdc50a, C1qc, Chst10, Arhgef3, Sc5d, Gsta3, Fmo5, Slc40a1, Id2, RGD1561181, Bag3, Plaat3, Sod1, Tars1, F5, Cnot8, Pon1,
Ghdc, Psmd2, Cd36, Tob2, Tat, Ca3, Ube2b, Fth1, Papss2, Macrod1, Pklr, Mgat3, Slc25a25, Ndufb10, Akr1c14, Msl2, Eci3, Crat, Plk2, Wbp1l, Jpt2, Pitpnb, Mrps7, Kcna2, Pgap6,
Banf1, Sec11a, Mrpl18, Ddx24, Il33, Rrbp1, Nlgn2, C3, Zfp36, G6pc1, Arf5, Ndufs7, LOC685548, Rnf103, Gnpnat1, Ier2, Alb, C4bpb, Nfib, Ang, Adipor2, Fah, Btf3, Ntmt1, Stard10,
Atf3, Nsmaf, Tmed9, Cideb, Acsl4, Lrp6, Klf6, Jun, Calm2, Msmo1, Srd5a1, Vkorc1, Chac1, Icam2, Apcs, C9, Hnrnpm, C1qa, Gck, Sptbn1, Coq7, Col4a1, Dapk1, Ddx6, Ybx1,
Atp2b1, Clp1, Cpa1, Rpl32, Ftcd, Gbe1, Rps17, Acaa1b, Faap24, Retsat, Rpl29, Pdlim5, RGD1565889, Sat2, Psme1, Lman1, Ndufa3, Serpini2, Rps19, Aspg, Rpl10a, Cpne3, Secisbp2l, Acly, Creg1,
Nupr1, Npc2, Slc39a8, Tpcn1, Stac3, Sar1b, Ibsp, Mrpl30, Ahcy, Enpep, Srrm2, Rbm48, Zeb1, As3mt, Rarres2, Serping1, Hsd17b6, Kctd6, Acsl1, Irf2bpl, Fos, Smad5, Plpp3, Pecr, Ebp,
Mfsd2a, Pts, Kmo, Nsdhl, SULT1C1, Klkb1, Smpd1, Eef2, Slc22a18, Nudt4, Rps15, Cdip1, Crb3, Ccdc80, Prodh2, Med1, Ppp3ca, Rps3a, Pdk4, Egfr, Eef1b2, Onecut1, Mtarc2, Pcsk7, Pgrmc2,
Cxxc5, Tnfrsf9, Snrnp25, Vps51, Ppp1r3c, Napa, Hspa8, Cyp51, Ctsl, Dnajc3, Adh1c, Glul, Adora3, Mrps5, Gdf15, Rnf130, Selenbp1, Apoc1, CES5, Gstp1, Btg2, Junb, Cpb2, Txn1, Nr0b2,
Nf1, Stt3b, Fetub, Rps6, Mst1, Tln2, Serpina10, Cyp2e1, Cxcl12, Abcc2, Sumo3
